Silenced gene: ZFP41
Species: Homo sapiens
Database: CM4AI KOLF21J CRISPRi Gene Perturbation Atlas, Harmonizome

Up-regulated genes (228):
ABCD2, ACP4, ADAD1, ADK, AKR1B10, AKT3, ALOX5AP, ALX4, ANKS1B, ANXA2R, APLNR, APOA5, APOD, AQP1, ARMC12, ARMH4, ATP2B3, AVPR1A, BBS5, BSX, C10orf67, C12orf71, C1QB, C20orf202, CABS1,
CALHM3, CCDC70, CCDC89, CCNO, CD22, CD300E, CD33, CD3G, CELA1, CEP112, CIMAP1C, CIMIP2B, CLEC12A, COL17A1, COQ8B, COX4I2, CPA5, CTAGE1, CTAGE9, CTRC, CXCL16, CYP24A1, CYP4B1, DBX2, DCST1,
DEFB119, DERPC, DLEU7, DNAAF10, DNASE1L3, EGFL7, EPOR, EXOC3L4, FAM237A, FATE1, FBXO22, FGB, FGF10, FIGLA, FKBP1C, FRAS1, FRG2C, FYB1, GALNT17, GCNT3, GDAP1, GHRHR, GJA3, GLT1D1, GNA15,
GNAT1, GNG13, GOLGA6B, GOLGA6D, GOLM2, GP2, GPR101, GPR21, GPR55, H2AC1, H4C14, HBA2, HEATR9, HKDC1, HLA-DQA1, HLX, HMMR, HNF1A, HTATIP2, ICOSLG, IL13RA2, IL1R2, IL22RA1, IL2RA, IL31,
IL36R, IL37, ISL1, JAML, JCHAIN, KAZALD1, KCNA1, KCNC2, KCNN4, KLRK1, KRT72, KRTAP10-7, LCN8, LDLRAD1, LGALS12, LIM2, LOC124906892, LRRC25, LSP1, MAS1, MAVS, MCHR1, MCIDAS, MCOLN3, MPEG1,
MSANTD5, MUC22, MXRA7, NCALD, NCF1, NCKAP1L, NFAM1, NT5C1A, NTSR2, OR10A4, OR1G1, OR2AG1, OR4N2, OR5A1, OR7C1, OR8J1, P2RY13, PAGE4, PAIP1, PDCD1, PI16, PLCL2, PLEC, PLGLB2, PMIS2,
POU2AF1, POU3F2, PPIAL4G, PRAMEF20, PRB1, PRCP, PRF1, PSMA8, PSMG2, PTH2, PTPN20, RAB44, RAB7B, RALGPS2, RAPGEF4, RD3, REP15, RETNLB, RFX6, RGS4, RHBDF2, RNASE11, RP9, RSPO1, SAA1,
SAGE1, SAMD9, SCRT1, SGCA, SIGLEC11, SIGLEC15, SIGLEC5, SLAIN2, SLC10A6, SLC18A1, SLC26A1, SLC38A11, SLIT1, SLN, SMC6, SOAT2, SOWAHA, SPA17, SPATA31E1, SPMIP7, SPMIP9, SRBD1, SRGN, STMND1, STOML3,
TAS2R39, TBC1D28, TBX3, TEKT1, TFF2, TLR9, TMEM126B, TMEM35A, TMIGD2, TREX2, TRHDE, TSEN54, TSPAN19, TWIST1, UPK3BL2, USP34, VMO1, VN1R2, WDR44, ZAR1L, ZC3H11B, ZCCHC12, ZIC4, ZNF280A, ZNF556,
ZNF607, ZSCAN4, ZSWIM2
